Organism: Homo sapiens
Source: Enrichr library RNAseq Automatic GEO Signatures Human
Set type: genes differentially expressed between conditions of a GEO RNA-seq study

Up-regulated or higher (250):
ABCC3, ABLIM3, ABTB1, ADA, ADAM15, ADAMTS7, ADAMTSL4, ADCY6, ADRA1D, ADSS1, AF011889.5, AHCYL1, AKAP8L, ALDOA, ALDOC, ANKRD12, ANKZF1, APLP1, APLP2, APOE, ARHGAP24, ARHGEF6, ARL2-SNX15, ARRDC3, ATP2B4,
ATRAID, BCKDHA, BTG1, BZW1P2, CA9, CADM4, CAMKK1, CBLB, CCDC136, CCN5, CD151, CD68, CERCAM, CHID1, CLK3, CMYA5, CNTN3, COL6A1, COL6A2, CPE, CPNE1, CPXM2, CRAT, CRELD1, CTAGE4,
CTSF, CXorf38, CYLD, DGKA, DIXDC1, DKK3, DMKN, DNAJC1, DNAJC21, DNASE2, DNHD1, DPP7, DRAM2, ECM1, EML2, ENDOV, EPDR1, ERRFI1, FAHD2CP, FAM131B, FAM162A, FAM219A, FBLN7, FCHSD1, FER1L4,
FKBP10, FRMPD1, GAA, GAPDH, GBA1, GBE1, GGCX, GID4, GLB1, GLB1L, GNS, GREM2, GRK3, GSDMB, GUSB, H1-0, H1-10, HDAC5, HEXB, HIP1, HK2, HLA-A, HLA-B, HLA-C, HLA-E,
HLA-H, HSPB7, HSPB8, ICAM5, ID1, IFITM1, IFITM10, IGFBP6, IGSF8, INSR, IQSEC1, ISM2, ITGA3, ITGA5, ITGA8, ITGB3, JAK1, JARID2, KDM4C, KLF9, KRT33B, KRTAP1-5, L1CAM, LAYN, LEPR,
LGMN, LHPP, LMBRD1, LOXL2, LOXL3, LRPAP1, MACROD1, MALL, MAN2B1, MAPK13, METTL25B, MICA, MNMIP1, MPP2, MT-ND4L, MTMR11, MXI1, MXRA7, MYRF, NAAA, NAGLU, NBEAL1, NDRG1, NECAB3, NFASC,
NFIL3, NID2, NIPAL3, NOMO1, NPC2, NPTXR, NR1H2, NRN1, NUCB1, NUS1P1, OS9, P4HA1, P4HA2, PAM, PAPPA, PCDHGB7, PER1, PEX6, PGK1, PGM1, PHF1, PIGO, PIGS, PIGT, PLCB4,
PLD3, PLOD1, PLXNA2, PLXNB3, PMM1, PPFIA4, PPP2R5B, PSG4, PSG5, PTGDS, PTK7, PTPRA, R3HDM2, RAB43, RAP1GAP, RASA4DP, RASL10B, RASSF5, RELB, RETREG2, RGS3, RNASE4, RP11-159J3.1, RP11-295K3.1, RTN2,
SAXO4, SBSN, SDCBP2, SDF4, SELENOM, SEMA6D, SERPING1, SERTAD2, SEZ6L2, SIL1, SINHCAFP3, SLC2A10, SLC2A3, SLC35H1, SLC4A7, SMPD1, SNTA1, SNTB1, SOCS2, SPAG4, SSBP2, SSR4, STARD10, STXBP1, SYNGAP1,
SYTL3, TBC1D17, TENM3, TGFBI, THBD, TMEM35B, TNC, TP53I13, TPST2, TRNP1, TRPV2, TSPAN31, UTP25, VKORC1, WBP2, WDFY2, WFS1, WIPI1, YPEL2, YPEL3, ZBTB7B, ZER1, ZFP36L1, ZNF395, ZRANB1

Down-regulated or lower (250):
AADAT ABCA1 ABCA6 ABCE1 ABCF2 ADISSP AGPS AKAP5 ALDH16A1 AMD1 ANKRD50 AOPEP ARGLU1 ARHGDIB ARMC6 ATIC ATP6V0E2 B3GALNT1 BCL2 BDH1 BOP1 BORCS7-ASMT C12orf43 C18orf54 C19orf48P
C1orf35 C4B C6orf120 C9orf40 CARMIL1 CASP3 CC2D2A CCDC86 CCNJL CCT3 CDCA7 CDH6 CEP78 CFAP91 CHAC2 CHML CHORDC1 CHST10 CHST2 CLN6 CMTM3 CNDP2 CNTNAP3 CNTNAP3B CPSF6
CRYBG1 CXCL12 CYCS DCBLD1 DCPH1 DCTPP1 DDX31 DGCR8 DHX37 DHX9 DNAAF2 DTD2 DUS3L DYNC2I2 E2F8 ECHDC1 EDN1 EFNB2 EMB EMC10 EPHB2 ERAP2 EWSR1 EXOSC3 EZH2
EZR F2RL2 FABP5P7 FARSB FBXO5 FGF5 FKBP5 FMO3 FSCN1 FTH1P2 GALNT12 GBP4 GCLM GDF6 GEN1 GLIPR1 GLT8D2 GNPNAT1 GPATCH4 GRWD1 GTF2H3 GTF3C6 GXYLT1 HEATR3 HGH1
HMGN2 HNRNPD HNRNPM HNRNPU HPS5 IFRD2 IKBKE IL17RD IPO4 JPT1 KCTD12 KHDRBS1 LANCL2 LBR LRRC37A LRRC40 LSG1 LSR LUC7L3 LYPLA1 M6PR MAK16 MAP9 MCM7 MECOM
MED20 MGAT2 MICU3 MMP15 MRPL12 MTAP MTHFD1 MYB MYBL2 MYLIP NAB1 NCOA5 NICN1 NIP7 NLE1 NOL10 NOP14 NOP2 NOP56 NR2C2AP NRAS NUP107 NUP35 NXPE3 OAS3
ODC1 PAFAH1B3 PALS2 PCDH10 PCSK9 PDCL3 PDSS1 PEX3 PFAS PHF19 PITX2 PLCL1 POLR1B PPIL1 PPP1R14B PRICKLE1 PRPF19 PRPF39 PSRC1 PTGER4 RAB7B RAB9B RAD51D RBM12 RBM14
RBM28 RBMXL1 RCBTB2 RIOK2 RIOX1 RP11-424C20.2 RPP25 RPP40 RRP15 RRP1B RRP9 RRS1 SAPCD2 SCARA3 SCRN3 SEMA3C SEPHS1 SERBP1 SERF1B SF3B4 SFPQ SGPP1 SLC4A2 SLC7A6 SMARCC1
SMIM15 SMPD4 SRSF1 SRSF10 SRSF2 SRSF3 SRSF6 SRSF7 STXBP4 SUMO3 SURF6 SYNCRIP SYNJ2BP TAX1BP3 TEAD4 TIA1 TIPIN TLR6 TMA16 TMEM168 TMEM200A TMPO TMX3 TNFAIP6 TOE1
TOMM40 TRA2B TRIM6 TRMT61A TRNT1 TRUB1 TWF1 UBASH3B UBP1 UHRF1 UNG URB2 UTP14A UTP20 VANGL1 WDR4 WDR43 WDR77 XRCC4 YARS2 YTHDF2 ZMYM6 ZNF271P ZNF326 ZNF512

Set: Metformin Cognition Aged Hadscs GSE140714 1
Study: GSE140714
